Targeting Fto Maintance Evasion GSE145363 1
Mus musculus, Enrichr library RNAseq Automatic GEO Signatures Mouse

Study: GSE145363
Set type: genes differentially expressed between conditions of a GEO RNA-seq study

Up-regulated or higher (250):
Plcb1, B2m, Slfn5, Ace, Ehbp1l1, Tpm4, Cd44, Cybb, Actr2, Cd68, Arhgap26, Ctsd, GM14548, Ifitm2, Olfm1, Myd88, Cyp4f16, Cd300lb, Ddx17, Tppp3, Cbl, Tgfbi, Pirb, Actb, Lamp2,
Ctsa, Psap, Add3, Stk38, Aplp2, Wipf1, Glud1, Ywhaz, Eno1, Sorl1, Fgr, Lrrk2, Csf1r, Cyria, Sbno2, Vps13c, Msn, Samhd1, Ms4a6c, Bin2, Il4ra, Lcp1, Pi16, Sirpb1b, Ifi30,
Iqgap1, Abi3, Capza2, Tarm1, Itgb2, Plekho2, Cpt1a, Bcl6, Lilrb4a, F13a1, Plac8, Itga1, Flna, Rassf5, Cd2ap, Itgam, Sla, Zeb2, Lrp1, Mob1a, Ccl9, Ppp1r9b, Coro1b, Bak1, Serpinb10,
Klf13, Stat6, Elmo2, Sirpb1c, Ifi204, Plxnb2, Wdr1, Myh9, Prr13, Hexa, Galnt6, Glipr2, Mbp, Gngt2, Mcemp1, Parp14, Cmip, Arpc1b, St3gal1, Actr3, Tlr8, Jak1, Tpd52, Ccr2, Naip2,
Calm1, Themis2, Pik3r5, Itgal, Gvin3, Ctsb, Myadm, Hspa1b, Tifab, Lyz2, Ccr1, Acsl5, Hspa1a, App, Ccl6, Csf2rb2, Soat1, Trio, Ceacam1, Elf4, Stom, Snx1, Rab31, Mmp19, Shisa5,
Padi4, Gpr35, Rac1, Fn1, Lyst, Lilrb4b, Ptpn12, Acly, Rassf4, Plin2, Cd300ld, Cux1, Zbtb7b, Clec4a1, Ddi2, Actg1, St3gal4, Anxa2, Tagln2, Pbxip1, Cap1, C5ar1, Stk10, Cd300a, Diaph1,
Gda, Rap1b, Man2b1, Litaf, Myo9b, Atp1a1, Gm15931, Hcls1, Stat1, C3, Csf2rb, Mpeg1, Tln1, B4galt5, Hnrnpf, Xdh, Capn2, Lilra6, Cdc42, Ptpn1, Emilin2, Nabp1, Ptprc, Svil, Clec4a3,
Lsp1, Ctss, Gsap, Ncor2, Fyb1, F10, Cd84, Itgb1, Bach1, 5031439G07Rik, Niban1, Capzb, Atp8a1, Fcgr4, Ifitm3, Krt80, Nadk, Zyx, Plcg2, Cotl1, Lcp2, Il13ra1, Cx3cr1, Alpk1, Map4k4,
Vsir, Klhl2, Pira2, Mmp8, H2-D1, Hmox1, Atp1a3, Ampd3, Arhgef37, Notch2, Slfn1, Nfam1, Cyfip1, Picalm, Kdm7a, Hspa8, Pilra, Fbxl5, Klra2, Atp11a, Arap1, Sppl2a, Ly6e, Pik3cd, Cd244a,
Fosl2, Il6ra, Ibtk, Adgre5, Trim30a, Adam10, Il17ra, Efhd2, Bst1, Sirpa, Lyn, Naaa, Ctsc, Tnfrsf1b, Tmem106a, Csf3r, Rap1gap2, Sirpb1a, Ppt1, Adgre1, Plek, Edem1, Gcnt2, Cd300c2, Metrnl

Down-regulated or lower (250):
Cdk6, Smc4, Ramp1, mt-Nd1, Cd63, Tspoap1, Hp1bp3, Dusp1, Mast3, Baiap2, Rpl14, Dhx9, AC168977.1, Dsp, Knstrn, Abca1, Cstdc4, Mapk13, Gpnmb, Zfp36, Cd9, mt-Co3, Eml5, Abca8b, Klf2,
Ngp, Ptgs1, Foxred2, Spag5, Erdr1x, mt-Co2, Rev1, Kctd14, Sh2b1, Cdkn2c, mt-Co1, Slc4a8, Col11a2, Ankrd28, H2az1, Ier2, Tacc3, Smim14, Ager, mt-Nd6, Gm29216, Muc6, Rpl36a, Rps8, Hoxa7,
Garnl3, Actn1, Mpo, Cd81, 4930438A08Rik, Rpl13a, H2-Aa, Sh2d5, Sult1a1, Itgb2l, Rbm25, Adam19, Rps20, Abca9, Pmaip1, Slc28a2, Nrg4, Fam133b, Cirbp, Tcf4, Rps18, Cep43, Hnrnph1, Tpcn1, Stfa2l1,
Upf3b, Dynlt5, Chd6, Tsc22d3, Acap1, Chka, Chkb, Entpd4, Rabgap1l, Cbx4, Rogdi, Cntrl, Rps12-ps4, Gm28661, Mkrn1, BC100530, Hmgb3, Ifi203, Plppr3, Cdca3, Slc13a5, Sgip1, Mndal, Gfi1, Cks2,
Ube2c, Ppp1r15a, Gm4767, Cenpf, Rab44, Elane, Scd2, Cep131, Fos, Zbtb16, Cd177, Cenpe, Phka2, Pan2, Srgap3, Emp1, Skida1, Pcyt2, Osbpl3, Tinagl1, Apmap, Lgals4, mt-Nd5, Odf2, mt-Cytb,
Iftap, Ddx39b, Hoxa9, Mtrnr2l7, Satb1, Wdr90, Syne1, Kit, Frat2, Fosb, Pex11g, Tcirg1, Kcnn4, Tubb4b, H1f2, Ctsg, Rilpl2, Cebpe, Vps16, Chd2, Mxd4, Chd7, Ddit4, Abca6, Deptor,
Mid1, H2bc4, Rplp1, Stfa2, Spire1, Marcksl1, Tns1, 2410002F23Rik, Myb, Ankrd12, Atp6-ps, Chil3, Pik3ip1, Rbm3, Rasa4, Tspan32, Ldb1, Sun2, Iffo1, Cdk11b, Arglu1, Septin5, Gpi1, Scnm1, Baz2b,
Golgb1, Lmo2, Serpinb1a, Gtf2ird2, mt-Nd4, H3f3b, Patz1, Atrx, Tspyl2, Prtn3, Dtx3, HIST1H2AP, Mt1, P2rx1, Cercam, Hoxa5, Fhdc1, Ms4a3, Prss16, Fcho1, Rhob, Fgfr1, Spint2, Ncf1, Tmem131l,
H1f0, Entpd4b, Hmgn2, Zbtb20, Gm28437, Strip2, S100a8, Impdh1, Mef2c, Jund, Penk, Clec12a, Zfp36l1, Trp53inp1, mt-Nd2, Chd3, Zc3h6, Matk, Ccdc57, Nav1, Gm10275, Etfb, Ivns1abp, Stfa1, Btla,
Baz1a, Dusp2, Rnf169, Cd74, Ubc, Susd1, Olfm4, Rps17, Srek1, Hacl1, Siglecg, Hip1r, Adgrg3, Clec2i, Anxa3, Camp, Klhl6, Flt3, Vegfa, Gm20605, Rpl17-ps8, S100a9, S100pbp, Hmgn1, Ap3s1
